AC-45-EE32_0.01uM
Homo sapiens, Harmonizome dataset NIBR DRUG-seq U2OS MoA Box Gene Expression Profiles

Dose=0.01uM, 3-Hydroxy-15-methyl-2-(13-methyltetradecanoylamino)hexadecane-1-sulfonic acid (Novartis, 85090700)

Link: https://pubchem.ncbi.nlm.nih.gov/compound/85090700
Set type: drug perturbation
Association: gene-drug perturbation associations by differential expression of gene following drug perturbation
Measurement: gene expression by RNA-seq

Increased expression (5):
- TIMM8B (translocase of inner mitochondrial membrane 8 homolog B)
- EIF3H (eukaryotic translation initiation factor 3 subunit H)
- MYL6 (myosin light chain 6)
- NME1-NME2 (NME1-NME2 readthrough)
- VIM (vimentin)

Decreased expression (2):
- NCOR2 (nuclear receptor corepressor 2)
- CENPF (centromere protein F)
